CPC014 A549 24H-BRD-K68174511-10.0
Homo sapiens, Enrichr library LINCS L1000 Chem Pert

Set type: genes differentially expressed after treatment with a drug or compound
Resource: https://clue.io/

Up-regulated or higher (43):
- ACTB (actin beta)
- ADA (adenosine deaminase)
- ADCY3 (adenylate cyclase 3)
- AKAP13 (A-kinase anchoring protein 13)
- ALG12 (ALG12 alpha-1,6-mannosyltransferase)
- ARID4B (AT-rich interaction domain 4B)
- ARL6IP4 (ARF like GTPase 6 interacting protein 4)
- BAIAP2 (BAR/IMD domain containing adaptor protein 2)
- BAX (BCL2 associated X, apoptosis regulator)
- BCL6 (BCL6 transcription repressor)
- BLOC1S1 (biogenesis of lysosomal organelles complex 1 subunit 1)
- CBLL1 (Cbl proto-oncogene like 1)
- CEP164 (centrosomal protein 164)
- CFAP298 (cilia and flagella associated protein 298)
- COL4A3 (collagen type IV alpha 3 chain)
- CYP2C9 (cytochrome P450 family 2 subfamily C member 9)
- CYP39A1 (cytochrome P450 family 39 subfamily A member 1)
- EHD2 (EH domain containing 2)
- EIF3M (eukaryotic translation initiation factor 3 subunit M)
- FOXI1 (forkhead box I1)
- GNAT1 (G protein subunit alpha transducin 1)
- HESX1 (HESX homeobox 1)
- HNRNPA3 (heterogeneous nuclear ribonucleoprotein A3)
- HTR5A (5-hydroxytryptamine receptor 5A)
- ITIH4 (inter-alpha-trypsin inhibitor heavy chain 4)
- MAP2K2 (mitogen-activated protein kinase kinase 2)
- MAT2A (methionine adenosyltransferase 2A)
- MEIS3P1 (Meis homeobox 3 pseudogene 1)
- MT1G (metallothionein 1G)
- MTMR7 (myotubularin related protein 7)
- NBR1 (NBR1 autophagy cargo receptor)
- NCAPD3 (non-SMC condensin II complex subunit D3)
- NCR3 (natural cytotoxicity triggering receptor 3)
- NR0B1 (nuclear receptor subfamily 0 group B member 1)
- NR0B2 (nuclear receptor subfamily 0 group B member 2)
- NRG1 (neuregulin 1)
- NXT1 (nuclear transport factor 2 like export factor 1)
- PPP1R17 (protein phosphatase 1 regulatory subunit 17)
- STK10 (serine/threonine kinase 10)
- TBX10 (T-box transcription factor 10)
- TRIM13 (tripartite motif containing 13)
- VIPAS39 (VPS33B interacting protein, apical-basolateral polarity regulator, spe-39 homolog)
- ZNF287 (zinc finger protein 287)

Down-regulated or lower (71):
ABHD2 ACTB ADAM3A ADGRB3 ADGRE3 ADRB2 ALMS1 AMPH AP3S2 APOL5 AQP1 ATP9A AURKA B3GAT3 BAD BCKDK BCL10 C2CD2 CACNA1I CASKIN2 CCL5 CD46 CD81 CD86 CDC16
CDKL5 CENPA CES3 CLN3 CLSTN1 DAXX DFFB DHRS2 DNAI2 DNAJC9 DUSP3 E2F4 EHMT1 ELP5 ENTPD7 EP300 EPS8L2 FAM149A GFI1B GFRA3 GIP GRK3 GUCY1A2 HDGFL3 ITGA8
KERA LAMA3 LMF2 MAP3K4 NALF2 NPAS2 PIN1 PRKACA PSMC6 PTPN13 QTMAN RAB27A SNCA STAT5B TNIP1 TOR1A TSPAN4 ZNF821 ZNF83 ZSCAN18 ZSCAN2
